# PGBD5

Organism: Homo sapiens
Source: CM4AI KOLF21J CRISPRi Gene Perturbation Atlas, Harmonizome

Up-regulated genes (239):
OR2A5, OTUD6A, SMIM5, METTL5, PTGER3, EPOP, WDR64, PLS1, SCARF1, S100G, NACC1, MYL2, FAM3D, LOXL4, SLC35G5, GARIN1A, PRSS51, TDRD10, SPATA9, H4C12, LDHAL6A, ASCL5, SLC27A1, TRIM50, GID4,
PRMT3, SLC5A9, DDX47, PAX5, TNFRSF11B, FGF8, PNLIPRP1, RNF112, GPR20, SPATA46, SAXO1, CD48, CIBAR2, PCDHGA4, SERPINB2, CEACAM20, LHX2, TNC, CDKN2B, LYVE1, INSYN1, CYP26C1, MT1M, TBC1D28, HSFX4,
TLR5, MINAR2, PCDHB4, MSANTD1, SSNA1, PPP1R3C, GMFG, BLNK, GLRA3, LSM10, CBLIF, TRAPPC4, PCDHB7, TMC8, SPACA5, PI16, HAL, TMEM88, WASHC2A, CASP5, KLK7, BNC1, SPMAP1, KIF6, NTN5,
PARP1, GRIN3A, TPRG1, BRSK2, KCNA7, RXFP2, COL4A3, OR9Q1, IL40, SEL1L, HRG, CT55, TRIM17, UBXN10, ZC3H11A, TMEM236, TMEM139, MYO1G, GAD2, GSTA1, FAM209B, NR0B1, FAM107A, PABPC1L2B, HSD17B3,
TIE1, AJM1, GPR12, PDE2A, OXT, ZNF492, POU5F2, FOXA1, THEMIS, CCNI2, ST6GALNAC1, RND2, LARP6, CIMIP2A, TSGA13, ADGRF4, PCF11, NLRP1, TMEM272, TMIGD3, ZFP92, PRPH2, IL15RA, DNAAF6, IL31RA,
GDF7, OR2AG1, AFM, LAIR1, CTHRC1, HMGB4, TIGIT, TMEM202, LMCD1, PTF1A, AIPL1, FAM229B, TMPRSS3, ABCG5, EBI3, ARSI, STAC, LEFTY2, GPR85, LIX1, RHOXF2, GPR83, SERTM1, PTGER4, SOCS4,
WFDC5, GPR62, VWF, RUFY4, ABCA10, SLC6A3, LRRC66, KCNJ8, SCT, NAPSA, LAMB3, PLA2G4E, POU2AF1, AQP8, CD53, OPRL1, TREH, IGIP, PLAAT4, DMRTA2, MAGEB3, SOD2, CRYBA1, HEPACAM, RASSF10,
SLC2A2, TRAF6, CLEC14A, NPY, ASB17, MORN5, GJD2, NQO2, DNER, DBF4, DYNLRB1, ULBP3, MAMLD1, IRX1, DEF8, CSTL1, CLDN22, HKDC1, ERBB3, COL19A1, SNTN, KCNC2, RBBP8NL, WFDC6, HLX,
GFI1, GUCY2F, KLF4, MTNR1B, GSG1L, ZNF703, TEX101, SNAI2, SNX6, MYOG, STYXL2, ABCC9, TSPAN19, FIGLA, NFYB, ITIH2, CPLX4, ORM2, TGM6, FZD1, CD200R1, MPPED1, PPP2R5A, ASNSD1, IL17B,
NT5C1A, TNFSF13, NTSR1, APOL5, ACOT13, CEP19, THRSP, SSU72, SLC25A11, DCAF15, TAS2R9, PCDHB13, SHOX2, AMER2
